# BPTF

Organism: Homo sapiens
Source: CM4AI KOLF21J CRISPRi Gene Perturbation Atlas, Harmonizome

Up-regulated genes (224):
PCDHB11, PCDHA13, POMZP3, TM7SF2, C8orf48, CLRN2, SLC52A1, PATE1, SGPP2, NMBR, SRP54, HAMP, TRAF3IP2, LPAR5, PINX1, KDM7A, NANOS3, CEND1, RPA4, MGAM2, TULP4, NFE2, GGT6, PRDM13, FUT6,
NKX2-6, CDH1, SPP2, RXFP2, SFT2D1, NEK11, LGI4, GSTM2, ZNF615, TSPAN32, ANKIB1, C8orf89, SMIM10L2B, PHOSPHO1, NPIPB9, GPR37L1, FAM240A, RASSF10, GOLGA8M, DCAF16, PRB1, EFNA3, SLC5A7, ERICH3, ACOT12,
SIX6, RS1, MIXL1, RPUSD1, HSPB9, P2RX1, MAP3K14, ALPG, CDH11, PLA1A, NPIPA8, GAD2, LY86, VSTM2A, DIPK1C, CPA2, OVOL3, GPANK1, CD53, TEX29, NOMO1, FUT3, NMUR2, HEG1, FAM25G,
CHI3L2, TMEM128, NR1I3, TMEM151B, KCNG3, C1orf202, RP1, TMEM40, TRADD, WNT3A, SLC7A8, HTR6, GPAT2, NLRC3, CSNK2A3, NLRP13, COL19A1, CALCA, CMTM8, JSRP1, MLANA, PLET1, PLLP, ALOX5AP, ZC3H11A,
OR4M2, SGF29, GAP43, AKAP14, SMAD6, RNF17, SLC34A3, ENTPD6, MAN1C1, CXorf58, SYNE3, HROB, UBA7, RBM47, PIK3R6, ACTL7A, FNDC9, TMEM150C, TMEM151A, ACKR5, PDSS2, NFILZ, DYNC2I2, ORAI3, CPA5,
TLR6, SMIM19, FETUB, TMEM132E, PCDHB7, CFAP107, VWA3A, HCFC2, PSMA8, ZNF843, GCKR, CNGB1, SPRR2B, ZNF556, ZFP62, ARMC5, STKLD1, AGBL4, ATP13A5, AMDHD1, RASGRF1, ABCA10, ZNF284, NIBAN2, GNLY,
CCDC38, GSTT2B, EMCN, OR56A4, ENTPD8, NAP1L5, OR5V1, TRIM74, ASB11, RHOXF2, CD300E, SLC6A3, CDH26, C11orf91, SLC12A3, MTMR11, LHFPL7, ZNF653, LRRC70, STON1, BSX, CXorf65, GLYATL3, LRRC52, SERPINB7,
RUMY1, NXPE1, USH1G, GRP, TMEM132D, C4orf50, NPTN, TYRP1, RNF19A, ATP6V1B1, CIMIP2C, NUPR1, CFAP45, ACP7, EPPIN, KLKB1, SLC22A1, SBSN, FOXO1, APOL5, UMPS, HRH1, CCN5, GNGT2, PIGV,
CITED1, NXF2, HMGCS2, IL18R1, SLC6A1, XKR6, LRP6, SERPINI1, SERTM2, CCL19, CACNB4, ARHGAP15, SPMIP7, IL5RA, SPRN, RAMP3, FAT2, DDN, MED29, GPR149, FMNL1, GALNT16, TIFA, CD109
